Experiment: NFE2L1
Species: Homo sapiens
Database: ChEA3 benchmark signatures
Content: genes that change after knockdown of a transcription factor in a lymphoblastoid line

Genes (600):
PIGA APAF1 GRN FAM120B RAD54B ZNF524 C1orf115 INKA1 CD1C SAR1A MT1G MAN1A2 NAAA NXPE3 PARP14 TASL VAMP3 TMED5 ELF2 ADAM19 TRAPPC6A OCIAD2 MGME1 FDPS RARA
NFYC NUDT22 XPNPEP1 ENPP4 DAZAP2 RSL24D1 ASS1 NR3C1 ITPRIP ADRB2 KLK1 RP2 BLK ARID5B CCND3 NLRP7 CTSA PALLD C9orf40 ZNF260 BIRC3 METTL4 CASP3 CHCHD2 DUSP5
TRAM1 BZW2 EPN1 MT1F OSBPL9 DDX60 TEX264 FKBP1A IFNG ADRM1 DYNLT1 KCTD11 XBP1 PABIR2 CIDEB POU5F1B DOLPP1 TMEM116 PDLIM5 MIR22HG PLEKHB1 DCXR DNAJC14 GPX7 CNOT6L
AMD1 CHRNA3 CREBZF MAGED2 TRIP10 PIGZ MLLT11 YPEL1 MTTP CHAC1 ETF1 STX5 STK10 WDR36 SLC39A1 PTAR1 NMNAT1 MMP23B ZFX ENPP5 MICB GSPT2 TNFSF13B DRAP1 LYPD6B
GNS ORAI3 CMBL FAM234A DHODH MRPS26 TTYH3 FAF2 CABLES1 TC2N FAH CA4 PLS1 SPG11 ATF5 HP1BP3 COG1 IVNS1ABP DOCK10 PPIG NHLRC2 SLC44A2 ZBTB32 CAAP1 DNM1L
TNFRSF1B IMPDH1 SKAP2 CXCL14 TIGD5 MT1E TPGS2 PLAUR CYB5R1 TMX3 RSBN1 ATXN7L3B DNAJB9 TP53I13 SMIM1 REC8 MAP3K15 SWT1 WASHC5 XCL1 C1QBP UBE3A CCNE2 PLP2 DDX5
GDF15 UCHL1 LGALS8 TSPAN9 PUDP LRRK2 ARL6IP5 PHGDH RPS15 PLPP3 ARHGEF18 FKBP4 SLC7A1 AXIN1 GIMAP6 NDUFV3 TAX1BP1 RAD51C PELI1 CLN5 ST7L HDHD2 SLC44A1 LY96 CLC
SORBS3 ACAD8 LYZ CBS RBL2 SERPINH1 TOMM20 RFC5 SFXN1 DYNLRB1 MYC AGPAT2 NEURL2 NANOS1 PRTFDC1 NSF ERAL1 ZFYVE26 SLC35A1 CRTAP ME2 SIX5 DUSP3 CLEC2D SEPTIN1
SSR1 NT5DC3 ADNP MARCKSL1 FBXW7 TMEM237 COMMD7 FAM117B LAMP3 TMEM33 CSNK1D CRTC3 TGFBR3 PLEKHA1 DDX54 ZSCAN31 VMA21 NME4 SRP72 LAMP5 TNFRSF11B FAM53C LYLDT1 USP6NL TMEM53
SS18L1 GEMIN2 POTEKP SLC25A46 RHOBTB3 DNAJB6 ALOX5 PUS7 ESRP2 SPATA7 MPC1 FKBP15 C1orf216 IGFBP6 LINC03040 UEVLD RNF113A RND3 MRFAP1 TNPO1 LIPT1 SNX30 GTF2H3 STX8 ATP5MF
TOP2B SLC25A43 SAE1 GNG2 RTL8A CYB5R4 PCED1B CLDN12 ITIH1 GZMH IFIT3 MCRIP2 ULK1 CUL7 INHBE LINC02900 HADHB CYBRD1 SLC1A5 CARHSP1 UVRAG VPS26C CD151 PIK3C2A SLC39A11
ALOX5AP CHI3L2 SLC7A11 HLA-DOA LYSMD2 SERPIND1 JUNB AARS1 MAP7D3 EEF1AKMT3 IFFO1 HSPA13 M6PR NEUROG2 SMAD3 EML4 TEX10 TXNDC11 CIPC MTHFD2L GTF3A LPAR1 ARFIP1 IRF8 CNOT8
PAOX CLIC6 SPRYD4 RECK CHSY3 GATAD1 AK3 HSH2D CENPQ GALC EDRF1 BRK1 DESI2 IER3 HERC3 NSMF EDEM2 TNF CENPBD2P RASSF2 FSCN1 RASA1 PSMD7 BCKDK TRIM32
TM7SF3 VEZF1 CLEC4A GPAT3 ZBTB46 RIMS3 CCDC14 MTLN ITGA1 STAT3 RTF2 DLL3 EIF2A MT1X TWSG1 TPP1 MIS18BP1 KIF3B PPOX NQO2 ANXA7 CCL5 ZNF691 CXCL9 NHLRC3
COPS6 RABEPK ALPK1 PLTP TAF2 SC5D LNPK SLC39A10 FAM3A RPP40 PEX11B STXBP2 ELP5 GOPC HMOX1 NECAP1 LAMP2 ZNF275 KLHDC8B EEF2K AMMECR1 CHMP1B HSBP1 DBT SP3
SUCLG2 TMUB1 MT1A CRKL ATP8B4 PEX11A NDRG3 UBFD1 LTA GOLGA1 LRRC8A CYCSP52 ARL2 SARS1 KAT2B KATNIP POLR1E VAV1 HLA-DOB YME1L1 PTGER2 NEU1 MFSD6 HIGD2A MGAT3
SLC36A4 GPR137B CHKA LTBP3 CD83 C5orf15 ADCK2 PLSCR1 WDR20 MRPL43 LCLAT1 AFF4 SMIM30 DEDD2 C3orf38 RRP1B SCMH1 ACSL5 FCER2 SMO POC1B TMEM131 SLC27A5 HEY2 TP53INP1
CST3 MOB3A ELAC2 GPD1L EBI3 LHX2 CSNK1G2 CD1D PPP2R1A TRAF3IP2 ADCK1 SH3BP1 FERRY3 TMEM63B FCRL2 RAB23 HLA-DPB2 ARHGEF2 UBE2Z NUMB PSAT1 PLD1 PKIA UCK1 POLB
CENPM HLA-DMA ACAD9 MIRLET7F1 FCRL4 VIPR1 VPREB3 ATXN1L FAAH2 RITA1 TNFAIP1 FYTTD1 VLDLR STX6 SGMS1 CDH1 DBN1 UBE2E2 MVK SLC3A2 URGCP HNRNPDL RGCC DIS3L2 ZCWPW1
S100A10 POLR3H LTAP1 PTGER4 NQO1 DEGS1 ETS1 NAT14 COX6C ERCC4 OSBP METTL22 VKORC1 OSTM1 ID2 SMAD5 PTBP1 SHQ1 ITK GRB2 TOM1 HIBADH TMEM200A CEBPB UBE4B
ZNF319 PSD4 LINC02245 AVPI1 KIAA0930 H2BC5 DNAAF2 DHX15 BTBD1 COQ9 USP48 SLC50A1 IL11RA BSG MARCHF5 ANKFY1 CCNQ N4BP2L1 UTP14C ENPP2 GZF1 PGM1 TACC1 ITPKB GPR18
ANTXR2 VPS33B DMAC1 ZSWIM7 CARD16 TMOD1 IRAK2 SATL1 CTBS SNTB1 RAP2C KIAA1671 ZNF512B CBFB MMGT1 CTSS MAP4K1 CYB5R3 SIAH2 RAB11FIP1 PHF20 SF3A1 HMHB1 ANXA5 LPAR2
MIR155HG KLHL13 APEX2 EZR MTBP C9orf78 TOR3A AK6 SNRNP27 RNF14 MS4A7 CXCL10 ATP6V1D HMSD VCAM1 CCT5 ATP6V0D2 WIPI1 UBE2Q1 DENND10 ERI1 CHCHD10 MXD4 PITX1 CCR7
GRAMD2B SNORA14B GSTP1 CACNB3 TTC32 KRT18 LACTB2 SLC35A4 RTN4 RIMOC1 DCTN3 AP2B1 CT45A5 TOM1L2 CDC25A IFNA2 HBEGF ZC3HAV1 ITPKA LIMA1 ADGRG1 SETMAR USP46 LIAS DDIT3
